# Daminozide

Organism: Homo sapiens
Source: Enrichr library LINCS L1000 Chem Pert Consensus Sigs
Set type: genes differentially expressed after treatment with a drug or compound
Resource: https://maayanlab.cloud/sigcom-lincs/#/Download

Up-regulated or higher (248):
SERPING1, TSPAN5, SLC24A3, CNPY2, FARP1, CST3, BACE2, RFC3, BMP7, CD320, NES, TYROBP, POLE2, STAP2, SLC75A1, IL32, NPY1R, P2RY14, REG3A, TLE2, PLAT, LIPG, MYL9, ARHGDIB, ZWINT,
LAMP5, GSTA4, CFH, ATP5F1D, CD99, PRDX2, TXN, IGF1, C1S, MTHFD1, IPO5, ATP10D, HOXC6, ELOVL2, RPIA, HOXA10, YIF1A, ENPEP, RUFY3, SLC19A2, CTPS1, TYMS, OLFML3, PDZK1, GINS1,
CXCL9, SPINK4, NUCB1, PLXNA2, ADAM19, COL1A1, OLFM4, PLA2G2A, CALD1, S100A4, CTSZ, HBB, POLA2, MEOX1, SLC2A10, REG1B, MTCL1, PCLAF, MRPS12, KANK1, MRPL19, MCM2, PROCR, COL6A2, NDP,
HACD3, P4HB, DDX21, KCNE4, LSM5, IQGAP2, MPPED2, MMP9, SNRPD1, PRKAG2, CCN1, PCP4, CD81, LGALS4, APOLD1, CCND2, RBP1, STMN2, SORD, MAPK13, CXCL11, MRPL16, COL6A3, DBI, DNAJA3,
RETREG1, TMEM176B, CDKN2A, POLR3K, VWF, CDC45, NRN1, DHDDS, IRF8, NT5DC2, COL4A1, SACS, COL3A1, AP2S1, PPA2, KBTBD11, ATP5ME, UGT2A3, POSTN, CA2, NCAPD3, FABP5, GNG11, HPGD, NR2F6,
UCP2, BDH1, DLC1, NSG1, RARRES2, PLOD3, AKAP7, GSTT1, CRAT, UGT2B28, SST, CCL19, IGFBP5, DEFA5, FILIP1L, KRT19, TFPI2, ADGRG2, GATM, TIMM17B, FLT3, PTGIS, PTGER3, FIS1, COL4A2,
SPON1, CCNA2, MARCKSL1, CD93, SRM, NME1, PLTP, LAP3, ABCA8, NME4, HAUS7, SCML1, RASIP1, FABP7, RAP1GAP, SHOX2, GOLT1B, SNRNP25, CPB1, NYNRIN, CD200, S100P, PUM3, NMB, CENPX,
CCDC86, CSK, KLK2, COL15A1, SIAH2, PAGE4, LOX, SERPINB4, CDH2, TSPAN8, OXCT1, TMPRSS11E, GRIA2, SEC61G, EMX2, HOXA11, ADAMTS1, TENM4, KCND3, GREB1, MEOX2, MGP, DNM1L, CYTL1, RGS5,
PGAM1, HSPB8, MSX1, INSIG1, MMP7, BTBD3, UCHL1, PLAC8, GBP1, HOXB6, NDUFAF4, AKAP12, TGFBI, IGFBP2, MSLN, SPARCL1, LGALS3BP, ABCB1, ADGRF5, HEBP2, STMN1, ENPP2, LMO2, UBE2C, SPON2,
SLC4A4, MCUB, MRPL12, ACAT2, CXCL12, EIF5A, SLC7A1, CDC20, DHRS2, S100B, HOPX, DUT, TIMP1, TPM4, CXCL14, ADAMTS3, MRPS35, TIMM13, TAP1, LYZ, ADH5, TOP2A, TUBB6

Down-regulated or lower (242):
SLPI, RLF, RAB11FIP1, SCGB1A1, ZC3H12A, IER5, MAGEA3, BNIP3L, NFATC3, SLC2A5, MLF1, AKR1C1, MYLIP, TUT4, IKZF1, FOXC1, FCGR3B, GNPTAB, ST6GAL1, SMC6, ID1, MXI1, CSGALNACT1, C1QL1, CRYBG3,
PADI2, SLC22A4, SLC11A1, KLF10, PRDX1, GPRC5A, BCL2A1, GADD45A, FCGR2C, TBC1D8, VTCN1, ALDH3B1, INTS8, FTH1, SQSTM1, EIF3F, IL1B, ABCC5, JCHAIN, SIK1, BBX, NEBL, MAGEA6, CFDP1, PPP1R15A,
GRB7, COQ8A, SLC26A2, USP25, PABPC3, FST, CASP10, C5AR1, SGMS1, R3HDM2, DUSP4, GPRC5B, CXCL1, DOCK4, ORM1, DLK1, KCNK1, FGFR4, CLMN, DKK1, BCL3, IRS2, ARHGAP12, PEG10, CHD7,
NLRP2, CTSD, BPIFA1, SCN3A, CHST15, MED6, PFN2, ALCAM, MEF2C, GPM6B, LTF, ZNF652, RAI14, SHB, SGCB, S100A7, CHI3L1, NDRG1, IL10RA, BRD2, FXR1, JADE2, CAST, TLR4, NEU1,
KLHL24, SLC2A3, CLIC5, ERBB4, UBR5, C1GALT1, EIF3H, SVIL, BCAS3, SIRT3, RPS6KA2, TREM1, CES1, EMC2, IPO13, UBAP2, GABARAPL1, CYP1B1, GTPBP1, CRISP3, CTBS, LTA4H, SGCE, AMPD3, ELF3,
NR3C1, GULP1, TNNT1, CDKN1B, METRN, PER2, EIF4A2, DVL3, SIRT1, COG7, EFNA1, DUSP6, ADAM9, MSMB, PDZD8, AQP9, ADD3, G6PD, CDC42SE1, BTG1, CYBB, RTN3, AKR1C2, ABCG1, COL4A5,
IK, CXCL3, TUBB2A, SLC7A7, ALOX5AP, SH3BP5, TGFA, ZNF395, SCARB2, BEX3, VNN2, RIPK1, PPP3CA, EREG, YPEL5, RPS6KA1, VNN1, PHF20, OGA, LMO4, TES, NFAT5, TRPS1, FPR3, FOLR1,
CYP4B1, PROM1, PDP1, EFHC1, FEZ1, EAPP, PLAUR, TFAP2C, BPHL, ATF3, DNAJC6, TOB1, FGG, PMAIP1, EVI2A, NGRN, LPL, ZCCHC14, DDIT3, CGA, PELI1, HIC2, FCGR2B, RAB14, SCPEP1,
WASHC4, CXADR, RSL1D1, KCNN4, MKRN1, SLC1A1, PLCG2, KYNU, IVNS1ABP, RCBTB2, TBC1D15, ZNF217, SERINC3, POPDC3, APOC1, TSC22D1, MED13L, PRSS21, ZNF264, NPC1, SAT1, VAT1, ATP2B1, P4HA1, FAM8A1,
AKR1C3, AMIGO2, LRRC15, PTP4A1, ATF4, MCTP1, TMC5, PBX3, TKTL1, LITAF, NPIPB3, NR1D2, CAMLG, RRAS2, CLEC2B, CERS2, CXCL8
